# BE-49-XN43_0.1uM

Organism: Homo sapiens
Source: Harmonizome dataset NIBR DRUG-seq U2OS MoA Box Gene Expression Profiles
Set type: drug perturbation
Association: gene-drug perturbation associations by differential expression of gene following drug perturbation
Measurement: gene expression by RNA-seq

Dose=0.1uM (Novartis)

Decreased expression (1):
- RPL11 (ribosomal protein L11)
